# CPC013 PC3 24H-BRD-K74133369-10.0

Organism: Homo sapiens
Source: Enrichr library LINCS L1000 Chem Pert
Set type: genes differentially expressed after treatment with a drug or compound
Resource: https://clue.io/

Up-regulated or higher (48):
- CDKN2A (cyclin dependent kinase inhibitor 2A)
- DHRS12 (dehydrogenase/reductase 12)
- GPD2 (glycerol-3-phosphate dehydrogenase 2)
- CA5BP1 (carbonic anhydrase 5B pseudogene 1)
- ACTL8 (actin like 8)
- HSD17B11 (hydroxysteroid 17-beta dehydrogenase 11)
- SNCA (synuclein alpha)
- APEH (acylaminoacyl-peptide hydrolase)
- ATP6V0C (ATPase H+ transporting V0 subunit c)
- GREM2 (gremlin 2, DAN family BMP antagonist)
- HAVCR1 (hepatitis A virus cellular receptor 1)
- CASP1 (caspase 1)
- AKIRIN2-AS1
- CDHR1 (cadherin related family member 1)
- ERLIN1 (ER lipid raft associated 1)
- DCAF10 (DDB1 and CUL4 associated factor 10)
- CD93 (CD93 molecule)
- BCR (BCR activator of RhoGEF and GTPase)
- STXBP2 (syntaxin binding protein 2)
- CD55 (CD55 molecule (Cromer blood group))
- GAA (alpha glucosidase)
- CTRB2 (chymotrypsinogen B2)
- CENPN (centromere protein N)
- PTK2B (protein tyrosine kinase 2 beta)
- COL8A2 (collagen type VIII alpha 2 chain)
- HRC (histidine rich calcium binding protein)
- UBQLN2 (ubiquilin 2)
- ADCY2 (adenylate cyclase 2)
- MAIP1 (matrix AAA peptidase interacting protein 1)
- ATP1A1 (ATPase Na+/K+ transporting subunit alpha 1)
- JUN (Jun proto-oncogene, AP-1 transcription factor subunit)
- GYS1 (glycogen synthase 1)
- EMC7 (ER membrane protein complex subunit 7)
- MNAT1 (MNAT1 component of CDK activating kinase)
- CYP2W1 (cytochrome P450 family 2 subfamily W member 1)
- CSNK1G1 (casein kinase 1 gamma 1)
- FBXO9 (F-box protein 9)
- CROCC (ciliary rootlet coiled-coil, rootletin)
- MIR9-1HG (MIR9-1 host gene)
- JPT2 (Jupiter microtubule associated homolog 2)
- PLCE1 (phospholipase C epsilon 1)
- GRID2 (glutamate ionotropic receptor delta type subunit 2)
- CDKN2D (cyclin dependent kinase inhibitor 2D)
- AGO2 (argonaute RISC catalytic component 2)
- ANP32A (acidic nuclear phosphoprotein 32 family member A)
- CRNN (cornulin)
- AKT1 (AKT serine/threonine kinase 1)
- ASRGL1 (asparaginase and isoaspartyl peptidase 1)

Down-regulated or lower (37):
ALDH9A1, ALDOA, ANO10, API5, AXIN1, BMP7, CD163, CD80, CLEC1B, DDX27, DHRS2, EDA2R, IFT81, ITCH, ITIH4, KCNK7, LHCGR, LSM14A, MAPKBP1, MEAK7, NPEPL1, NTRK2, PKLR, PLXNA1, RAI14,
REEP4, REEP5, RFPL2, RGS5, RPA1, RREB1, SIKE1, SLC22A1, SPINK2, SSTR3, ZSCAN18, ZSCAN2
